Organism: Homo sapiens
Source: Enrichr library Old CMAP
Set type: genes differentially expressed after treatment with a drug or compound
Resource: http://www.broadinstitute.org/cmap/

Up-regulated or higher (100):
ABCB9 ANGEL2 AOX1 APLP1 ARC ARTN ASPH ATF3 B4GALT1 BCL2L11 BMERB1 BTBD8 BTF3P12 C11orf21 C14orf93 CACNB2 CALM1 CCDC22 CEP290 CEP350 CFAP69 CLEC11A COL11A2 CORO7 DNAJB12
DRD2 DTNA EGR3 EPB41L4B ERAP1 ESR1 EXD3 FCGR2C FLJ11292 FN1 FOXC1 GOSR2 GPR137 GPR37L1 HFE HSD17B14 ICAM1 INO80B IRS2 JMJD4 KDM4C KIAA0319L KRT19P2 LINC03124 LOC100288941
LOX MAPK14 MAPK8 MLN MRM1 MYBL1 NAV2 NDRG2 NF2 NFIB NR1D2 NR3C1 OSGIN1 PARVA PDK2 PDLIM7 PHF14 PLCB1 PMAIP1 PRLR PTCD2 RAD52 RIMS3 RPGRIP1L RPL5
RUNX1 RYR2 SCAMP1 SDC3 SEMA3B SERPINB9 SETD2 SFXN3 SGK1 SH3BP2 SKP2 SLC3A1 SNAI2 SRD5A3 STK17B STX7 STYK1 SYBU TENT5C TMEM177 UBE2G2 ZC3H7B ZDHHC17 ZKSCAN5 ZNF350

Down-regulated or lower (100):
- GBP2 (guanylate binding protein 2)
- KLHL36 (kelch like family member 36)
- KLC2 (kinesin light chain 2)
- SLC6A14 (solute carrier family 6 member 14)
- PLPPR2 (phospholipid phosphatase related 2)
- ZNF573 (zinc finger protein 573)
- ZNF432 (zinc finger protein 432)
- DNAJB2 (DnaJ heat shock protein family (Hsp40) member B2)
- LYPD3 (LY6/PLAUR domain containing 3)
- TESK2 (testis associated actin remodelling kinase 2)
- RPS6KA4 (ribosomal protein S6 kinase A4)
- S100A4 (S100 calcium binding protein A4)
- FAAP100 (FA core complex associated protein 100)
- CLDN15 (claudin 15)
- MANSC1 (MANSC domain containing 1)
- GUSBP3 (GUSB pseudogene 3)
- ZNF586 (zinc finger protein 586)
- CYP1A1 (cytochrome P450 family 1 subfamily A member 1)
- ABHD18 (abhydrolase domain containing 18)
- DYNC2H1 (dynein cytoplasmic 2 heavy chain 1)
- BAHD1 (bromo adjacent homology domain containing 1)
- H1-2 (H1.2 linker histone, cluster member)
- TNS3 (tensin 3)
- SLC25A23 (solute carrier family 25 member 23)
- LRCH3 (leucine rich repeats and calponin homology domain containing 3)
- SAMHD1 (SAM and HD domain containing deoxynucleoside triphosphate triphosphohydrolase 1)
- TRAPPC14 (trafficking protein particle complex subunit 14)
- MGC2752
- HIRA (histone cell cycle regulator)
- SHROOM2 (shroom family member 2)
- BCAR3 (BCAR3 adaptor protein, NSP family member)
- ASB9 (ankyrin repeat and SOCS box containing 9)
- TMSB15B (thymosin beta 15B)
- EFNA1 (ephrin A1)
- PIK3R2 (phosphoinositide-3-kinase regulatory subunit 2)
- SLC31A2 (solute carrier family 31 member 2)
- FAN1 (FANCD2 and FANCI associated nuclease 1)
- GMIP (GEM interacting protein)
- MNX1 (motor neuron and pancreas homeobox 1)
- ELOVL4 (ELOVL fatty acid elongase 4)
- APOBEC3B (apolipoprotein B mRNA editing enzyme catalytic subunit 3B)
- SIDT1 (SID1 transmembrane family member 1)
- BACE1 (beta-secretase 1)
- GAA (alpha glucosidase)
- HDAC4 (histone deacetylase 4)
- CLASRP (CLK4 associating serine/arginine rich protein)
- CCNO (cyclin O)
- FANCE (FA complementation group E)
- NEK11 (NIMA related kinase 11)
- DLEU2 (deleted in lymphocytic leukemia 2)
- IRAK4 (interleukin 1 receptor associated kinase 4)
- TRPM4 (transient receptor potential cation channel subfamily M member 4)
- SEMA4C (semaphorin 4C)
- DEAF1 (DEAF1 transcription factor)
- ZIC1 (Zic family zinc finger 1)
- CEBPA (CCAAT enhancer binding protein alpha)
- TSC1 (TSC complex subunit 1)
- RALGPS2 (Ral GEF with PH domain and SH3 binding motif 2)
- ZNF268 (zinc finger protein 268)
- ZNF696 (zinc finger protein 696)
- TGFB3 (transforming growth factor beta 3)
- FBXO22 (F-box protein 22)
- ARHGAP17 (Rho GTPase activating protein 17)
- COBL (cordon-bleu WH2 repeat protein)
- RIPK1 (receptor interacting serine/threonine kinase 1)
- CEP131 (centrosomal protein 131)
- RARS1 (arginyl-tRNA synthetase 1)
- POLE (DNA polymerase epsilon, catalytic subunit)
- RGL2 (ral guanine nucleotide dissociation stimulator like 2)
- HOXC13 (homeobox C13)
- VPS39 (VPS39 subunit of HOPS complex)
- DZANK1 (double zinc ribbon and ankyrin repeat domains 1)
- FLJ22184
- ALDH1A3 (aldehyde dehydrogenase 1 family member A3)
- IP6K1 (inositol hexakisphosphate kinase 1)
- GLS2 (glutaminase 2)
- ITPKB (inositol-trisphosphate 3-kinase B)
- TOP6BL (TOP6B like initiator of meiotic double strand breaks)
- TMEM127 (transmembrane protein 127)
- LIG1 (DNA ligase 1)
- EPHA4 (EPH receptor A4)
- MNT (MAX network transcriptional repressor)
- BBS1 (Bardet-Biedl syndrome 1)
- ZMAT5 (zinc finger matrin-type 5)
- THBS3 (thrombospondin 3)
- MYO1D (myosin ID)
- CALCOCO1 (calcium binding and coiled-coil domain 1)
- RIPK4 (receptor interacting serine/threonine kinase 4)
- CSTA (cystatin A)
- ZNF394 (zinc finger protein 394)
- SH2D4A (SH2 domain containing 4A)
- SOX13 (SRY-box transcription factor 13)
- ANKRA2 (ankyrin repeat family A member 2)
- WDR76 (WD repeat domain 76)
- ZNF668 (zinc finger protein 668)
- FLT4 (fms related receptor tyrosine kinase 4)
- GPR87 (G protein-coupled receptor 87)
- MTHFSD (methenyltetrahydrofolate synthetase domain containing)
- SLC20A2 (solute carrier family 20 member 2)
- RECQL4 (RecQ like helicase 4)

Gene set: noretynodrel-1696
